Organism: Homo sapiens
Source: Enrichr library HDSigDB Human 2021
Set type: gene signatures collected for Huntington's disease research
Resource: https://www.hdinhd.org/

Genes (53):
TNNT1 AQP1 SLC11A1 TIMMDC1 GHR TREM2 PGM5 COG6 ANO10 CLEC6A NACC2 CD300LF CD300LD LRP11 FLVCR2 ANGPTL2 FXN CENPA LDHD AKAP7 KCNIP2 ULK2 LGMN NME5 GUCD1
SRL CLEC4D BBLN FLT1 SLC40A1 ANAPC16 HCN2 SCUBE2 HAUS8 TBC1D10C PSMA3 KANK3 KMT5A PFKL UBAP2L DPY30 SIDT2 GALNT1 GCHFR FAM76A RAB5A SCN4B ACY3 CCND2 COX6A1
ARL6 POFUT1 FAM234A

Gene set: Genes Changed In The Heart Of Dox Treated FRDAkd Mice After 4 Wk Rescue Vs WT Mice GSE98790
Study: GSE98790
